Set: Investigating Foxp1 A20 Lymphoma GSE139536 1
Species: Mus musculus
Database: Enrichr library RNAseq Automatic GEO Signatures Mouse
Study: GSE139536
Set type: genes differentially expressed between conditions of a GEO RNA-seq study

Up-regulated or higher (250):
4930523C07Rik, AB124611, Abca5, Abhd17c, Acap2, Adam10, Ahr, AIM1, Aldh1a2, Aldoart2, Alms1-ps2, Appl1, Arhgap5, Asprv1, Ass1, Atg4c, Atp11b, Atp8a1, Atrx, Atxn3, Basp1, Bltp3b, Bmpr2, Btbd8, C1galt1,
Calcrl, Carnmt1, Ccdc88a, Ccser2, Cd19, Cd69, Cdc50a, Cdkl5, Cep170, Cep350, Cflar, Chml, Chpt1, Cldnd1, Clip3, Cnot6l, Col14a1, Colq, Cpox, Csgalnact2, Cwf19l2, Cytip, Cr2, Dennd4c, Dipk2a,
Dmxl1, Dnaaf4, Dnai4, Dpy19l4, Dram2, Ebf1, Edem3, Enpp6, Erbin, Ero1b, Fam174a, Fam199x, Fam241a, Fbxo30, Fgf13, Fgf14, Flvcr1, Foxn2, Foxp1, Gbp4, Gbp8, Gk, Gls, Gm12693, Gm12895,
Gm12896, GM13225, Gm14399, Gm15107, Gm15128, Gm15481, Gm17067, Gm37240, Gm43191, Gm5511, Gm6445, Gm6710, Gm9385, Gopc, Gpcpd1, Gpr18, Grip1, H3f3c, Heg1, Hltf, Hmcn2, Hoxa13, I830077J02Rik, Igip, Iglv2,
Insm1, Irf2bpl, Itga6, Kansl1l, Kcnh2, Kif16b, Kif1b, Klf8, Kras, Lactb2, Lgr6, Lhx9, Liph, Lman1, Lmbrd2, Lmf2, Lnpep, Lrrc8b, Ly75, Lypla1, Lyst, M1ap, Map1b, Map3k1, Map3k2,
Marchf7, Mbtps2, Mcoln3, Mctp2, Mef2a, Megf9, Meiob, Meioc, Mid2, Mtm1, Myo6, Myo9a, Mzt1, Naa30, Nab1, Napg, Nbeal1, Nedd9, Nek1, Neurl1a, Niban1, Nkap, Nrarp, Lnpk, Nxph4,
Or52a24, Or9g10, Osbpl1a, Osbpl8, P2rx7, P2ry14, Pcdhb18, Pdha1, Phtf2, Phyhip, Pi4k2b, Picalm, Pip4k2a, Pitpnc1, Plce1, Plch1, Plekhh2, Pnpla8, Ppp3cb, Pramel4, Prdm1, Prkaa1, Prkaa2, Prrg4, Ptbp3,
Ptprg, Qser1, Rab10, Rab18, Rab21, Ralgapa1, Rasa1, Rasal2, Rb1, Rb1cc1, Reep3, Rflnb, Rhox5, Rnf103, Rock1, Rock2, RP23-402O17.1, Rps6ka3, Rsbn1l, Scoc, Secisbp2l, Senp7, Serpini1, Sgpp1, Shox2,
Sim1, Sis, Sit1, Slc12a2, Slc15a1, Slc1a3, Slc25a40, Slc30a4, Slc9a6, Slco5a1, Sp3, Sp4, Spaca6, Spata9, Sphkap, Srgn, Rp2, Stx7, Styx-ps, Syn1, Tacc2, Tasl2, Tmed5, Tmed7, Tmem123,
Tmx3, Tram1, Trio, Ttn, Ube2g1, Usp25, Usp45, Utrn, Vps13a, Vsig10, Xlr3c, Yaf2, Yes1, Zc3h12d, Zdhhc20, Zfand6, Zfp120, Zfp318, Zfp758, Zfp942, Zfp979, Zfp981, Zfp984, Zfp988, Zmym2

Down-regulated or lower (250):
2310033P09Rik, Aar2, Abcb8, Abhd5, Actl6a, Aen, AI467606, Aimp2, Anapc13, Apeh, Apex1, Apoc2, Arfgap2, Arfip2, Atad3a, Atp5mf, Atp5pd, Aurkaip1, Bax, BC005624, Bloc1s1, Brms1, Brpf1, Bsg, Btbd6,
Bysl, Capn10, Ccdc159, Ccdc71, Ccdc86, Cdc34, Cenatac, Chrac1, Cisd3, Cog4, Col15a1, Cope, Cops7b, Cox7a2, Creb3, Cwf19l1, D8Ertd738e, Dad1, Dcaf12, Dctd, Ddi2, Ddx23, Ddx24, Ddx28, Ddx31,
Ddx56, Def8, Dgcr2, Dhps, Dmap1, Dnajc11, Dph1, Drg2, Dynlrb1, Dynlt1-ps1, Dynlt1b, Ebna1bp2, Eci3, Edc3, Edc4, Eif2b1, Eif4e2, Eif6, Elp5, Emg1, Entr1, Eral1, Erh, Ewsr1, Exosc10,
Exosc7, Fam219b, Fam32a, Fbxw8, Fcrl1, Fxn, Gak, Gapdh, Gja1, Gle1, Gm10108, Gm10259, Gm10273, Gm12161, Gm12481, Gm13464, Gm13493, Gm29668, Gm43110, Gm4482, Gm4835, Gm6433, Gm7389, Gm9795, Gpatch4,
Gpn1, Grwd1, Gsk3a, Hax1, Hdac3, Hgh1, Hinfp, Hras, Iba57, Idh3g, Ighm, Immt, Ing5, Ino80e, Irf3, Kdg4, Lamtor1, Lrpap1, Lsg1, Lsm10, Ly6e, Bap1, Map3k3, Mau2, Mea1,
Mepce, Miga2, Mlst8, Mrpl11, Mrpl33, Mrpl44, Mrpl54, Mta2, Mtmr14, Mtx1, Mxra8, Mybbp1a, Mydgf, Myl6, Napa, Ndor1, Ndufa12-ps, Ndufa3, Nedd8, Nisch, Nol6, Nop16, Nop2, Nop56, Nsfl1c,
Nubp2, Nudt16l1, Nxt1, Opa3, Ost4, Pam16l, Parp8, Pecr, Pes1, Phf20-ps, Phrf1, Pih1d1, Pnpo, Poldip3, Polr1e, Polr1g, Polr2c, Polr2j, Polr3h, Pop5, Ppan, Ppp1r11, Ppp1r8, Ppp2r1a, Ppp4r1,
Ppp5c, Prcc, Preb, Prkab1, Prmt1, Prpf19, Prpf3, Psd4, Psma7, Psmb3, Psmb4, Psmc3, Puf60, Pwp2, Rab1b, Rabggta, Rnf40, Rnf8, Rps6ka1, Rptor, Rrp7a, Rrp8, Rtf2, Rundc1, Sap30bp,
Sart1, Scn11a, Sec13, Sec24c, Serpinf1, Smarcb1, Smarcd1, Smg5, Smyd5, Snx15, Spryd3, Srm, Ssr2, Stip1, Stk40, Sugp1, Supt5, Supt6, Surf6, Tatdn2, Tbrg4, Tcf25, Timm8b, Tmem258, Tmtc1,
Tnpo2, Toe1, Tomm6, Tor1b, Tor4a, Trmt112, Trmt2a, Trmt61a, Tsc2, Tsr1, Tusc2, Tut1, Twnk, Ubc, Ubl5, Uqcc1, Was, Wdr4, Wdr74, Wwp2, Xab2, Yif1a, Yrdc, Zfp512b, Zfp526
